# CPC001 VCAP 6H-arp 101-10.0

Organism: Homo sapiens
Source: Enrichr library LINCS L1000 Chem Pert
Set type: genes differentially expressed after treatment with a drug or compound
Resource: https://clue.io/

Up-regulated or higher (50):
- AASS (aminoadipate-semialdehyde synthase)
- ACVR1 (activin A receptor type 1)
- ADH5 (alcohol dehydrogenase 5 (class III), chi polypeptide)
- AKR1C1 (aldo-keto reductase family 1 member C1)
- APC (APC regulator of Wnt signaling pathway)
- APC2 (APC regulator of Wnt signaling pathway 2)
- B3GALT4 (beta-1,3-galactosyltransferase 4)
- BRAP (BRCA1 associated protein)
- C11orf71 (chromosome 11 open reading frame 71)
- C19orf53 (chromosome 19 open reading frame 53)
- CACYBP (calcyclin binding protein)
- CCDC22 (CCC complex scaffolding subunit CCDC22)
- CDC25B (cell division cycle 25B)
- CST6 (cystatin E/M)
- CTDSP2 (CTD small phosphatase 2)
- CTDSPL (CTD small phosphatase like)
- CYP4F11 (cytochrome P450 family 4 subfamily F member 11)
- DNAH6 (dynein axonemal heavy chain 6)
- DPM2 (dolichyl-phosphate mannosyltransferase subunit 2, regulatory)
- DPP3 (dipeptidyl peptidase 3)
- EDDM3B (epididymal protein 3B)
- EPS8L2 (EPS8 signaling adaptor L2)
- ERAL1 (Era like 12S mitochondrial rRNA chaperone 1)
- EVA1B (eva-1 homolog B)
- FAIM (Fas apoptotic inhibitory molecule)
- GADD45B (growth arrest and DNA damage inducible beta)
- GHR (growth hormone receptor)
- GPAA1 (glycosylphosphatidylinositol anchor attachment 1)
- GRN (granulin precursor)
- GRTP1 (growth hormone regulated TBC protein 1)
- GUF1 (GTP binding elongation factor GUF1)
- HNRNPA3 (heterogeneous nuclear ribonucleoprotein A3)
- JPT2 (Jupiter microtubule associated homolog 2)
- KIF2C (kinesin family member 2C)
- KLHL21 (kelch like family member 21)
- LOC1720
- MEST (mesoderm specific transcript)
- NKAPD1 (NKAP domain containing 1)
- PRCP (prolylcarboxypeptidase)
- PTK2B (protein tyrosine kinase 2 beta)
- RAP1GAP (RAP1 GTPase activating protein)
- SGF29 (SAGA complex associated factor 29)
- SLC2A6 (solute carrier family 2 member 6)
- SPAG7 (sperm associated antigen 7)
- STIMATE (STIM activating enhancer)
- TBC1D9 (TBC1 domain family member 9)
- TLCD3A (TLC domain containing 3A)
- TMEM258 (transmembrane protein 258)
- UTP25 (UTP25 small subunit processome component)
- ZC3H7B (zinc finger CCCH-type containing 7B)

Down-regulated or lower (31):
PRUNE1, MYL9, LSR, CYLC1, DBP, SYNRG, CYCS, GPLD1, EID1, COPS7B, IMPDH1, TLE6, ZWILCH, SLC27A3, KCNK15, NR0B2, OXCT1, NENF, ALOX5AP, PPIA, HBS1L, KIAA0319L, TAPBPL, SHTN1, TAF6,
ECPAS, IPO13, NPAS2, HMOX1, MPZL1, IL6ST
